Organism: Homo sapiens
Source: Enrichr library LINCS L1000 Chem Pert
Set type: genes differentially expressed after treatment with a drug or compound
Resource: https://clue.io/

Up-regulated or higher (21):
- ADH5 (alcohol dehydrogenase 5 (class III), chi polypeptide)
- AKIRIN2-AS1
- AKR1A1 (aldo-keto reductase family 1 member A1)
- APOE (apolipoprotein E)
- ARHGAP35 (Rho GTPase activating protein 35)
- CARMIL1 (capping protein regulator and myosin 1 linker 1)
- CCL25 (C-C motif chemokine ligand 25)
- CRB1 (crumbs cell polarity complex component 1)
- DKK3 (dickkopf Wnt signaling pathway inhibitor 3)
- FPGS (folylpolyglutamate synthase)
- GYS1 (glycogen synthase 1)
- HSD17B11 (hydroxysteroid 17-beta dehydrogenase 11)
- IVNS1ABP (influenza virus NS1A binding protein)
- JUN (Jun proto-oncogene, AP-1 transcription factor subunit)
- MNAT1 (MNAT1 component of CDK activating kinase)
- MVB12B (multivesicular body subunit 12B)
- RBM15B (RNA binding motif protein 15B)
- SNCA (synuclein alpha)
- TRIM13 (tripartite motif containing 13)
- UTP25 (UTP25 small subunit processome component)
- ZNF821 (zinc finger protein 821)

Down-regulated or lower (19):
- ADRA1A (adrenoceptor alpha 1A)
- HUS1 (HUS1 checkpoint clamp component)
- IGHM (immunoglobulin heavy constant mu)
- PFKL (phosphofructokinase, liver type)
- MTCL1 (microtubule crosslinking factor 1)
- FHL2 (four and a half LIM domains 2)
- CYP1A1 (cytochrome P450 family 1 subfamily A member 1)
- WSB2 (WD repeat and SOCS box containing 2)
- IL16 (interleukin 16)
- LINC00574 (long independently transcribed non-coding RNA 574)
- REEP4 (receptor accessory protein 4)
- AKAP13 (A-kinase anchoring protein 13)
- ETF1 (eukaryotic translation termination factor 1)
- AFF1 (ALF transcription elongation factor 1)
- FAM120A (family with sequence similarity 120 member A)
- ZNF586 (zinc finger protein 586)
- HOXB8 (homeobox B8)
- CTNNA1 (catenin alpha 1)
- WNT7A (Wnt family member 7A)

Set: CPC014 HT29 6H-ei-215-10.0
